Sub-Complex Constitutes Vulnerability Rhabdoid GSE120235 1
Homo sapiens, Enrichr library RNAseq Automatic GEO Signatures Human

Study: GSE120235
Set type: genes differentially expressed between conditions of a GEO RNA-seq study

Up-regulated or higher (250):
A4GALT ABCA2 ACOT11 ACTR2 ADAM23 AFMID AKAP13 ALDH1L2 ALG13 ALS2CL AMN1 AMZ2P1 ANGPTL4 ANK2 AP1S1 APLP1 APOLD1 ARHGAP27 ARHGAP5 ATG10 ATP6V1E2 BAX BHLHE40 BHLHE41 BICDL1
BICRAL BNC2 CABP7 CAMK2N1 CAPN1 CAPN5 CASP3 CAST CBL CCN1 CCNYL1 CCPG1 CCSER1 CD177 CD2AP CDC42BPA CDH24 CELSR1 CERS6 CFAP157 CHRNA4 CHST14 CMBL CMTM1 CNTFR
COL5A3 COL6A1 CORO2A CRABP2 CRYZ CSPG5 CTSB CYFIP2 CYP27C1 CYP4F22 DENND10 DGKH DLGAP3 DLL3 DNAJB6 DNAL4 DOK4 DSE DYNC1I1 EDA2R EEF1A2 EFHD1 EFR3A EFR3B EIF5A2
ELFN1 ELFN2 ELL2 EMP1 EMP3 EOGT EOMES EPHA10 ERGIC1 F11R FAM111A FAM171B FBLIM1 FGF18 FMNL2 FSTL3 FZD4 GAS2L1 GBX2 GCH1 GJB2 GNAI2 GNG12 GOLIM4 GPLD1
HCN2 HDAC9 HEMK2 HERC4 HIVEP2 HOMER1 HOXA13 ICAM1 IGDCC4 IL13RA1 INA IRF9 ISM2 ITGA6 ITGAV ITPR2 JMJD1C KCMF1 KCNIP4 KCNJ12 KDELR3 KDSR KIF21B KLF11 KLF5
KLHL15 LACTB LGALS1 LGMN LHFPL2 LIMS3 LINGO1 LNPEP LRP10 LRRC42 LRRFIP2 LZIC MAPK11 MARVELD1 MEGF11 MICAL1 MMP14 MYO1D MYO6 NEDD4 NEK10 NID1 NIN NKAIN1 NOCT
NRAS NTAN1 NUGGC OPTN OSTM1 PABPC1L PAPPA PARD6G PCDHA10 PCNX1 PCOLCE2 PDE4C PHLDA2 PIM1 PITPNC1 PLAU PLD1 PLEKHA1 PLEKHG2 PLEKHG3 PNMA8A PODXL PON2 PRKAA2 PRR14L
PTGR1 PTPN12 PTPRJ RAB23 RAB3B RAB3D RAD50 RASSF8 RBM34 RHBDF2 RHOV RIGI RIMS4 RNF125 RNF213 RNF215 RP1-302G2.5 RPS27L RRAS2 RSF1 SAMD8 SCARB2 SCN1B SEMA4B SERINC5
SH2B3 SLC25A48 SLC2A6 SLC39A10 SLC4A7 SMARCA1 SNAI1 SPTBN4 SRPK2 SWAP70 TAF13 TBC1D5 TBX19 TCAIM TGFBR1 THAP1 THY1 TLCD4 TM4SF1 TMEM167A TMEM237 TMEM54 TMEM87B TMOD3 TOMM7
TP53I3 TRPM4 TTC33 TTYH2 TYSND1 UBQLN4 UNC13A UQCRC2 USP34 VHL VPS13C XIAP YES1 YIPF1 ZCCHC24 ZDHHC23 ZNF221 ZNF433 ZNF45 ZNF525 ZNF667 ZNF670 ZNF8 ZNF84 ZNF91

Down-regulated or lower (250):
MYL6, MEIS2, ZNF580, XBP1, GRIP2, HOXA9, SLC38A5, EPPK1, SUV39H1, UNC119B, MOK, CDK2AP2, ZNF628, RABL3, MBP, HAUS5, THBS3, ANKRD2, ARMC9, LHX6, GAB2, NLGN1, TNFSF9, PSG7, NRROS,
FAM43B, CCR1, SDHA, DAG1, NQO1, TMEM178A, ZNF777, GRHPR, MYO3B, CADM4, CDAN1, MRPL23, KISS1, USP39, CASKIN2, RPS6KA4, KAZALD1, REPIN1, AXL, PAQR4, PSG2, SART3, PDZD2, RFX2, LASP1,
EIF2S2P4, SLC7A8, IL15, EIF2B5, DLGAP1, PSMB4, TMEM126A, TXNDC11, RP11-597A11.4, XTBD1, LIMK2, DUXAP9, KCNJ16, MMRN2, H1-0, TIMM13, PSMD1, RFXANK, GRAMD2B, HSPB6, HGH1, PHB2, EDN2, ARHGAP24, FIGNL2,
VEZF1, PSMD3, LA16C-431H6.6, HNRNPUL1, POU6F2, VASN, PHF19, PRSS33, HCRTR1, PFAS, ACTG2, FIGN, DNM3, HS6ST1, L3MBTL3, STING1, STRADB, SNX31, NRF1, NEURL3, TALDO1, LRRC20, CDH4, ZNF547, TENT5B,
RP11-691N7.6, RP11-321N4.5, SLC13A4, PLB1, GRB7, H1-10, DYNC2I2, EZR, PSG6, KAT7, NFATC4, SEMA3F, AARS2, BRD9, KCND3, ST18, PSMC2, NIF3L1, PAWR, PPFIBP2, MS4A4A, MRPL16, TP53I11, FRMD4A, NAMPT,
PSG5, IFT70A, S100A2, GLUL, SNCG, EEFSEC, PLAC8, HDGF, S100A4, PSG9, NAMPTP1, MZT2B, WDR83OS, RAI1, COL4A3, AAAS, MPLKIP, TACO1, ALG14, MRPL48, STK31, NYX, PSG8, TSPAN4, SLC25A18,
NDST1, TNNT2, TLE1, LOXL1, GSX2, ZNF362, RBMXL1, AIFM3, ETV7, SRSF9, BCL2L1, NOS3, OBSL1, C1QTNF6, C1orf198, LAMB1, MPDU1, PDLIM7, JTB, GSG1, ANKRD13A, LMOD1, CA14, SLC8A1, HPD,
CRB2, HMGN2, ACTN4, CREB3L1, METTL25B, EPS8L2, ATN1, MRPL58, PLCD3, PITX1, GLIS3, SREBF1, RNF185, HNRNPA1, HNRNPD, FHIT, RBSN, AJUBA, GAS7, C2CD3, MS4A6E, ILF3, WHAMM, SORBS2, RCC1,
SEPHS1, ZC3H7B, CCDC71L, SEMA3D, PDGFRB, FLNA, SLC20A2, RAVER1, AVEN, TPRKB, FOXD1, VPS45, SLC35B1, TINAGL1, BTBD19, PPM1H, INPP5D, PSG1, STX18, HNRNPA1P8, AFF3, MUC1, SYNC, ZC3H4, LSAMP,
NRP1, EHD4, SORBS3, PLAC9, PRSS23, HTR2B, UCP3, PSG11, NXPH3, PHIP, KRT80, THOC6, MFF, LIN28A, TRMT44, TNNC2, COL11A2, MIGA2, ELN, PRELID1P1, SLC2A1, RIMBP2, AP3B2, PPME1, HS6ST2
